Gene list: CPC014 SKB 24H-erlotinib-10.0
Species: Homo sapiens
Database: Enrichr library LINCS L1000 Chem Pert
Set type: genes differentially expressed after treatment with a drug or compound
Resource: https://clue.io/

Up-regulated or higher (35):
AAK1, ABI2, ADGRE5, AHCYL2, AKAP13, AKR7A3, ALMS1, ASGR1, ATP6V0E1, BBIP1, BNIP3, CDC14B, CENPN, CRIPT, DNTTIP2, EAF2, EIF4B, EIF4EBP1, EPS15, FBXO11, GAS2, IQGAP1, ITPR2, KAZN, L1CAM,
LINC00472, MROH9, NQO2, NRL, PPP1R14B, SNCA, TUBB6, ZNF862, ZSCAN32, ZSWIM1

Down-regulated or lower (34):
ABCG1, ACSBG1, ADAM17, AGO1, ALG12, ASIC2, ASPH, AURKA, BAD, BHLHE40, CA4, CALY, CCND1, CCR9, CLOCK, CYP51A1, EGFR, ESRRA, GCG, GDPD5, GTSE1, GUK1, HDAC6, HLA-DMA, LCOR,
LINC01565, LMAN1, MOG, PLEKHH3, PPIL2, SH3BP5, SSBP2, TMEM109, WDR83OS
